Silenced gene: KLHL18
Species: Homo sapiens
Database: CM4AI KOLF21J CRISPRi Gene Perturbation Atlas, Harmonizome

Up-regulated genes (283):
ACTG2 ADAMTSL5 ADCY4 ADGRE3 ADGRL4 ADRB2 AGBL1 AHNAK2 AKR1B15 ALDH3A1 ALPK1 AMN ANAPC2 ANGPTL2 ANKRD23 ANKRD50 ANKRD62 APOB APOL5 AQP7 ARFGAP3 ARHGAP12 ARHGEF38 ARMC12 ARSI
ARSJ ATP2B3 ATP6V0A4 B3GALT2 BATF BATF3 BCHE BCL6 BFSP2 BIRC3 BTBD19 BTN3A3 C11orf87 C1orf146 C1QTNF9 C3AR1 CA14 CACNA1F CAPS CATSPER2 CBFA2T3 CBX8 CCDC177 CCER2 CD248
CD6 CD86 CDHR1 CEACAM5 CENPI CFAP141 CFAP299 CIST1 CLEC1A CMTR2 COL6A2 COX8C COXFA4L3 CPED1 CXCL13 CYP26B1 CYP3A4 DAND5 DDTL DDX5 DHRS2 DISP1 DLK1 DLX5 DNAAF19
DNAH10 DNAH6 DOK2 DPPA3 DPY19L2 DRD4 DUSP9 DYDC1 ECD ELN EQTN ESYT2 EVI2A EXOC1 F2RL2 FADS2 FAM246C FAM86B2 FCRLB FDFT1 FEZF2 FLT3LG FNDC1 FOSB FOSL2
FOXD1 FZD1 GADL1 GARIN1A GATA1 GGT5 GJC2 GLIPR2 GLRA3 GLYAT GNA11 GOLGA6L7 GPRC5D GRID2IP GRK7 HHLA2 HJV HMGB4 HOMEZ HSH2D IFT70B IGF2R IL17RC IL32 IP6K3
ITFG2 JPH1 KCNA7 KCNH4 KCNJ13 KIAA0513 KLF2 KLHL33 KLK14 KNG1 KNTC1 KRT222 LAMP3 LAMP5 LANCL3 LCN10 LCNL1 LIPJ LMNTD1 LOC122539214 LOX LOXHD1 LRRC24 LRRC3 LRRC71
LRRIQ4 LSAMP LY6S LYNX1 MAP3K6 MAP6 MDFIC2 MED22 MEIS2 MFAP4 MGST3 MICOS10-NBL1 MPL MRO MTCH1 MYF5 MYH15 NAA11 NCAPD2 NCAPH NCR3LG1 NEUROG3 NIM1K NIPAL4 NLRP9
NOS3 NOXRED1 NPAS4 NPIPA5 NPIPB15 NR2F1 NTRK1 NUBP2 NUFIP1 NXPH4 OCM OLIG1 OR10G3 OR2A12 OR4M2 OSR2 OTOL1 OXER1 P2RX6 P2RX7 PABPC1L2B PAGE4 PCDH20 PCDHAC1 PCGF3
PDCL2 PDE6C PDZD2 PECAM1 PNMA6F POLR2J2 POTEI PRH2 PROZ PRR22 PRRT4 PTGDR2 PTGFR RAB11FIP2 RAD21 RAPGEF5 RASD1 REEP2 REP15 RHBDD3 RNASEL ROBO4 ROM1 ROPN1L RTN1
RTN4RL1 SCNN1G SERF1B SERPINA10 SFTA2 SGCG SH2D7 SHBG SHD SIX6 SLC10A4 SLC14A1 SLC17A7 SLC31A2 SLC35E2B SLC6A18 SLC9A3 SPATA31G1 SPMIP4 SPTB STX1A SV2C SYT15B SYTL1 TAS2R13
TBC1D2B TBX6 TEKTIP1 TGFB3 TGM7 TIMP3 TMEM255A TMEM52B TNS4 TPPP TRIM68 TSGA13 TTC9B TTLL2 TYR UBAP1 UBE2Z UPK1B UPK3A UPP2 WFDC10B WWOX XPO4 ZACN ZC2HC1B
ZEB2 ZNF121 ZNF365 ZNF396 ZNF467 ZNF497 ZNF589 ZPLD1
